Berberine (chloride hydrate)_SK-MEL-2
Homo sapiens, Harmonizome dataset Tahoe Therapeutics Tahoe 100M Perturbation Atlas

Berberine (chloride hydrate) perturbation in SK-MEL-2 cell line (Tahoe Therapeutics)

Set type: drug perturbation
Association: gene-drug perturbation associations by differential expression of gene following drug perturbation
Measurement: gene expression by RNA-seq

Increased expression (100):
- AKAP12 (A-kinase anchoring protein 12)
- FN1 (fibronectin 1)
- IGFBP3 (insulin like growth factor binding protein 3)
- INPP5F (inositol polyphosphate-5-phosphatase F)
- FNDC3B (fibronectin type III domain containing 3B)
- POTEF (POTE ankyrin domain family member F)
- DST (dystonin)
- SERPINA3 (serpin family A member 3)
- JMJD1C (jumonji domain containing 1C)
- ERO1A (endoplasmic reticulum oxidoreductase 1 alpha)
- PPFIBP1 (PPFIB scaffold protein 1)
- IGF2BP2 (insulin like growth factor 2 mRNA binding protein 2)
- PJA2 (praja ring finger ubiquitin ligase 2)
- KMT2E (lysine methyltransferase 2E (inactive))
- SPAG9 (sperm associated antigen 9)
- TAX1BP1 (Tax1 binding protein 1)
- KPNB1 (karyopherin subunit beta 1)
- LEF1 (lymphoid enhancer binding factor 1)
- TENM1 (teneurin transmembrane protein 1)
- PTPN12 (protein tyrosine phosphatase non-receptor type 12)
- CD109 (CD109 molecule)
- EGR1 (early growth response 1)
- VEGFA (vascular endothelial growth factor A)
- PABPC1 (poly(A) binding protein cytoplasmic 1)
- HNRNPU (heterogeneous nuclear ribonucleoprotein U)
- RPS6 (ribosomal protein S6)
- GOLGB1 (golgin B1)
- ARHGEF11 (Rho guanine nucleotide exchange factor 11)
- RBPJ (recombination signal binding protein for immunoglobulin kappa J region)
- CHST11 (carbohydrate sulfotransferase 11)
- PHF21A (PHD finger protein 21A)
- ZNF292 (zinc finger protein 292)
- UBE2H (ubiquitin conjugating enzyme E2 H)
- MAML2 (mastermind like transcriptional coactivator 2)
- KTN1 (kinectin 1)
- APOLD1 (apolipoprotein L domain containing 1)
- HSPD1 (heat shock protein family D (Hsp60) member 1)
- SKAP2 (src kinase associated phosphoprotein 2)
- PHLDA1 (pleckstrin homology like domain family A member 1)
- IL1RAP (interleukin 1 receptor accessory protein)
- RNF19A (ring finger protein 19A, RBR E3 ubiquitin protein ligase)
- ABTB2 (ankyrin repeat and BTB domain containing 2)
- CSNK1E (casein kinase 1 epsilon)
- KMT2C (lysine methyltransferase 2C)
- OSBPL10 (oxysterol binding protein like 10)
- SEPTIN7 (septin 7)
- BACE2 (beta-secretase 2)
- SHC4 (SHC adaptor protein 4)
- QKI (QKI, KH domain containing RNA binding)
- DIP2B (DIP2 acetate--CoA ligase B (putative))
- TPM4 (tropomyosin 4)
- RBM39 (RNA binding motif protein 39)
- IGBP1 (immunoglobulin binding protein 1)
- MATR3 (matrin 3)
- PFKFB4 (6-phosphofructo-2-kinase/fructose-2,6-biphosphatase 4)
- CCNL1 (cyclin L1)
- CSNK1G3 (casein kinase 1 gamma 3)
- PTP4A1 (protein tyrosine phosphatase 4A1)
- HDAC9 (histone deacetylase 9)
- EGLN1 (egl-9 family hypoxia inducible factor 1)
- CEP350 (centrosomal protein 350)
- LRRC58 (leucine rich repeat containing 58)
- SOX6 (SRY-box transcription factor 6)
- TRAF1 (TNF receptor associated factor 1)
- ZC3H6 (zinc finger CCCH-type containing 6)
- DYNLT3 (dynein light chain Tctex-type 3)
- NOP58 (NOP58 ribonucleoprotein)
- BPTF (bromodomain PHD finger transcription factor)
- ZKSCAN1 (zinc finger with KRAB and SCAN domains 1)
- MACROD2 (mono-ADP ribosylhydrolase 2)
- INSIG2 (insulin induced gene 2)
- GOLM2 (golgi membrane protein 2)
- TRIM56 (tripartite motif containing 56)
- NT5E (5'-nucleotidase ecto)
- FMNL2 (formin like 2)
- RAB2A (RAB2A, member RAS oncogene family)
- ARHGAP5 (Rho GTPase activating protein 5)
- DSTN (destrin, actin depolymerizing factor)
- BMPR2 (bone morphogenetic protein receptor type 2)
- FARP2 (FERM, ARH/RhoGEF and pleckstrin domain protein 2)
- FHIP1A (FHF complex subunit HOOK interacting protein 1A)
- PRKRIP1 (PRKR interacting protein 1)
- NRDC (nardilysin convertase)
- EYA1 (EYA transcriptional coactivator and phosphatase 1)
- LIMS1 (LIM zinc finger domain containing 1)
- PTBP3 (polypyrimidine tract binding protein 3)
- PRKCSH (PRKCSH beta subunit of glucosidase II)
- TRIM2 (tripartite motif containing 2)
- HPS5 (HPS5 biogenesis of lysosomal organelles complex 2 subunit 2)
- NSUN6 (NOP2/Sun RNA methyltransferase 6)
- G3BP2 (G3BP stress granule assembly factor 2)
- KCTD3 (potassium channel tetramerization domain containing 3)
- LGALS3BP (galectin 3 binding protein)
- PLCB4 (phospholipase C beta 4)
- HIF1A (hypoxia inducible factor 1 subunit alpha)
- TEAD1 (TEA domain transcription factor 1)
- PSMD12 (proteasome 26S subunit, non-ATPase 12)
- NRP2 (neuropilin 2)
- NR3C1 (nuclear receptor subfamily 3 group C member 1)
- FNIP1 (folliculin interacting protein 1)

Decreased expression (100):
VIM, IMMP2L, HSPA5, UBC, GAPDH, TMSB10, FRMD4A, RPL23, RPS27A, ANKRD1, FLNA, EEF2, FMN1, TM4SF1, RPS3, MT2A, PTMA, CD44, RASAL2, SLC39A11, HNRNPA2B1, ACTG1, CTNNA1, CTNNB1, CTTN,
LSAMP, PTPRM, RPL32, FLNB, LOC112694756, MAGI3, PCBP2, ICAM1, PRELID2, NLGN1, ENO1, ACTN4, MYH9, ARL6IP1, ABL2, FUS, EMP1, ZFAND3, PMEL, ASAP1, MSI2, AGAP1, RPS21, RHOA, CCND1,
RPS24, EIF4A1, RPLP2, TXNRD1, RPL12, EXOC6B, LAMP2, PEX5L, NAV2, NUCKS1, HSP90AB1, ANKRD28, DLGAP1, RNF213, BBX, EXT1, PTPRG, NAP1L1, HMGA2, RUNX1, GNB1, SCD, NPM1, COMMD10, IL1RAPL1,
RACK1, IFI6, RPS13, CMSS1, SMC4, DOCK3, ACTN1, RPL34, MICAL3, RAD51B, RPL36A, LMNA, SRSF1, ELL2, INTS6, DIAPH2, POU2F1, RPS19, PDE4D, CALR, LINGO2, DDX5, ATG7, AHNAK, ERC2
